# LJP006 PC3 24H-nintedanib-10

Organism: Homo sapiens
Source: Enrichr library LINCS L1000 Chem Pert
Set type: genes differentially expressed after treatment with a drug or compound
Resource: https://clue.io/

Up-regulated or higher (63):
OXA1L, E2F2, TMSB15A, RGS2, VWF, KIFAP3, IGFBP6, OPTN, PLAGL1, CLEC3B, HPGD, TSPAN4, PLA2G2A, PRSS2, PHLDA2, TRIM16, DEPP1, FIS1, EIF2S3, RRAS, IFIT3, ATP6V1D, PTP4A3, COL6A2, LYPD3,
KRT17, F13A1, ABCG2, ARL6IP5, RFTN1, CXCL10, HPGDS, N4BP2L1, SERPINB9, NTS, PELI2, GPM6A, NRN1, LMO4, SERPING1, CHI3L1, MEF2C, ITM2A, DUSP1, AK1, LGALS8, PLD3, CHRDL1, GSDME, IL1RN,
TNFRSF12A, C1S, KRT14, SELENOP, SOX9, RELB, TSPAN8, HSD11B1, TUBA1A, ENPEP, AKR1B10, PDLIM4, HOPX

Down-regulated or lower (37):
ACD AEBP1 CALB1 CCNE2 CD44 CD74 CXCL14 CYP1B1 DEFA4 EAF2 EIF4A1 EIF5A EIF5B ESR1 FN1 HBB IGFBP3 LOC100505650 LYZ MAL MAP4K3 MYO1B NFATC3 NR2F2 PKP4
PROM1 PTPRO SCUBE2 SDC1 SERINC5 SERPINA3 SLC26A2 SLC5A3 TFPI2 THBS1 TXNDC9 UPK1B
